Set: RGS2
Organism: Homo sapiens
Source: Harmonizome dataset CM4AI KOLF21J CRISPRi Gene Perturbation Atlas
Set type: gene perturbation
Association: gene-gene perturbation associations by differential expression of gene A following perturbation of gene B
Measurement: gene expression by RNA-seq
regulator of G-protein signaling 2. Regulator of G protein signaling (RGS) family members are regulatory molecules that act as GTPase activating proteins (GAPs) for G alpha subunits of heterotrimeric G proteins. RGS proteins are able to deactivate G protein subunits of the Gi alpha, Go alpha and Gq alpha subtypes. They drive G proteins into their inactive GDP-bound forms. Regulator of G protein signaling 2 belongs to this family. The protein acts as a mediator of myeloid differentiation and may play a role in leukemogenesis. [provided by RefSeq, Aug 2009] (NCBI Entrez Gene Database, 5997)

Increased expression (234):
RNF224, DSPP, TLR7, CXCL16, EN1, SMCO3, PRSS22, MYL4, MPP4, CHRNB3, MEOX1, GALR2, TAS2R19, TAS2R13, FAM90A11, FAM216B, GNRHR, BHLHA9, MIP, ASCL5, TRPM2, SLC51B, TAS1R2, DMRTC1, IL10RA,
ADIG, TMPRSS12, CREB3L3, HEPN1, KCNT1, MMP13, OR51I2, MEIOB, RNF113B, NLRP8, ASCL2, WNT8B, S100A9, TNFRSF19, MUSK, USH1G, FOLR3, PAX3, DAPP1, RRAD, NOD2, CASP4, RUNDC3B, LY86, MYO7B,
AKR7L, CELF3, ASPDH, DUX4, SLC26A9, GRIA2, GABRA4, GIMAP4, OC90, TUBA3D, MAP1LC3C, GPR183, UBA7, OR1L6, DMP1, C9orf152, TDRD9, GADL1, HAS1, CYP26C1, SLC39A5, TRIM77, LIM2, SPINT3, SCGN,
LTA, ITGA8, TMEM31, LRRC3, SMIM17, ARMH2, ODAPH, ASTL, TERB1, DUSP29, FRG2C, P2RX1, DIPK2B, CBLIF, OR52K1, IFITM5, NUPR1, MUCL1, CLEC4D, INSM1, IBSP, CFB, SPMIP7, LMX1B, TEX50,
STRIT1, KCNA5, OPTC, SERPINB5, C20orf204, AKAIN1, NAT1, NKX6-3, ORM1, RGS4, MINDY4B, NCR3, DND1, FYB1, MMP1, PRDM7, APLNR, KCNK3, OR52K2, TMEM102, TFAP2A, PCDHGB4, GP1BB, SPATA22, APOB,
PHOSPHO1, OR3A1, CIDEA, SPRN, NDP, POTEI, FUT3, HAMP, RBMXL2, SPINK9, OAZ3, SQOR, BEND2, CRYBB3, VN1R1, PKD2L1, SPATA4, ERICH3, ERICH4, NPPA, CEACAM8, SLC2A5, ZNF723, RSPH14, TMEM25,
HSP90B1, TBC1D10A, TTLL13, TMPRSS5, NR1I2, TMEM132E, RIN1, MMP11, ZNF175, HLA-DPB1, ATP5PO, HTR1A, STKLD1, GRTP1, MEX3B, FBXL13, SCN10A, DMTF1, WDR47, DBNL, PLTP, E2F3, ATP5MC2, PAXBP1, CEP76,
WASHC3, ITCH, SNX30, EEF1B2, IGSF1, NAV2, AHCYL1, C14orf39, EGR1, NELFE, FAM221B, PDGFA, EGF, CNOT3, SMOC1, GRIN3B, DPCD, KLHDC1, OSBPL11, DAPK1, SGF29, ATP7A, SERTAD1, GJD3, CRYBB1,
MCFD2, CALCA, SLC35D3, ATXN7L1, ZNF580, PTPA, ATP8B3, DESI1, RPP21, RAB1B, DMPK, BCL2L14, CXXC1, SAFB2, NAALADL2, DHRS7, TEX2, SMG6, CMC4, GALM, MSANTD7, CYP3A5, CTDP1, MXRA7, ENO2,
MDGA2, PYCARD, TANC1, RPL10A, RPS3A, USP32, TRMT9B, CDC25B, EFEMP2

Decreased expression (106):
C17orf100 RNASEL DOK3 OXCT2 FIMP1 LMNTD1 S100A14 IER5L CACNG2 ADGRG1 HCRTR1 EIF3CL LBHD1 RGPD4 TMIE FCGR2A NPIPA7 ZC2HC1B CD101 KLHL6 PKHD1L1 ERICH6B SLC6A13 RGCC H4C12
SERPINA5 HLA-DOB CRHR1 PRPH2 MARCHF10 TMT1B SNX31 YPEL4 GFI1B CALR3 ZNF546 ENTPD1 ACCS NPIPA2 PCDHA4 CASP7 SET TMEM263 WTIP SH3BGRL3 FTSJ1 PRR15 C22orf23 ASPHD1 RGS2
ZNF501 DAB2IP SMC1A EIF4EBP3 C14orf119 ASPH RNFT2 AHRR IFNGR1 COPS5 VBP1 VGLL3 SOCS4 MCRIP2 KRABD3 PRXL2A TMED4 ACKR4 RLN2 PTK2B NPAS3 DCTD OR2F1 GSTM2 SKAP1
ASB2 HTR2C SLC24A5 AKAP14 FOSL2 PRKRA TMEM50A CAPN11 AKAP5 LBP RPS6KA5 H2BC10 ERBB2 TMED7 GAPVD1 LMNB1 SLC16A3 PKP2 METTL5 PLPP3 UFSP2 VCL MYO15B ENPP2 NEDD4L
MCOLN2 SNX8 KIF3C ALOX5 ARIH2 HS1BP3
